Set: GSE220520 1 V 2 ETHANOL MOUSE
Species: Mus musculus
Database: Enrichr library RummaGEO DrugPerturbations 2025
Study: GSE220520
Set type: genes differentially expressed after treatment with a drug or compound
Resource: https://rummageo.com/

Up-regulated or higher (395):
Aacs, Aadac, Abca2, Abcb11, Abcb6, Abcc6, Abcd2, Abhd14b, Abhd3, Abi3bp, Acaca, Acad10, Acad9, Acadsb, Acly, Aco1, Acot7, Acy1, Acy3, Adamts13, Adcy4, Adgrv1, Afm, Afmid, Agmo,
Agxt, Aifm3, Alb, Aldh1b1, Aldh2, Aldh4a1, Aldh5a1, Aldh6a1, Aldh7a1, Angpt1, Angptl2, Angptl3, Angptl6, Ank, Ano8, Aplp2, Aqp11, Arhgef37, Arl6ip1, Arsb, Asb10, Asgr2, Atg101, Atg3, Atp6v0d2,
Bphl, Btbd2, Btbd6, C8g, Ca2, Ca5a, Ca8, Cadm3, Ca3, Casp9, Cbx2, Ccdc148, Ccdc3, Ccl27a, Ccnd1, Ccnd2, Ccs, Cd19, Cd207, Cd300a, Cd300lg, Cd5l, Cd72, Cd79a, Cd99l2,
Cdadc1, Cdc14b, CES3, Cfap20, Clcn2, Cldn5, Clec4f, Cmtm8, Coasy, Col14a1, Col16a1, Col17a1, Col18a1, Colec10, Colec11, Comt, Crhr2, Cryz, Cyb5a, Cyb5b, Cyb5r3, Cyp27a1, CYP2F1, Cyp7b1, Dapk2,
Dbp, Dcaf11, Dclk3, Dct, Ddah1, Ddo, Deptor, Dhdh, Dhfr, Dhrs3, Dmac2, Dmgdh, Dpp4, Dpyd, Dscaml1, Echdc1, Echdc3, Efemp1, Eif4ebp2, Elovl6, Epor, Erg28, Etfa, Exd2, F13b,
F8, Faah, Faap100, Fads1, Fam185a, Fam8a1, Farp2, Fasn, Fbln5, Fbln7, Fbxo21, Fbxo3, Fech, Fgfr3, Fggy, Fkbp4, Fn3k, Fnip2, Foxo4, Fzd8, Gabarapl1, Galm, Gamt, Gas1, Gask1a,
Gatb, Gba2, Gbe1, Gcat, Gcdh, Gch1, Gcsh, Ghrl, Glul, Gm2a, Gpd1l, Gpld1, Gpr12, Gprc5c, Gpx5, Grb7, Grid1, Gsto1, Gstt1, Haao, Hagh, Hars2, Haus4, Hcfc1r1, Hcn4,
Hdac11, Hectd3, Hgd, Hgfac, Homer2, Hpd, Hsd17b6, Hsd3b7, Iah1, Idh3b, Igfals, Igfbp2, Igsf10, Il15, Il1rap, Inmt, Isoc1, Itpka, Ivd, Izumo4, Kcna2, Kctd12, Kctd2, Kdsr, Khnyn,
Klc4, Kyat3, L2hgdh, Lama1, Lect2, Lhfpl2, Lin7a, Lipc, Lman2l, Lpcat3, Lrit2, Ltbp4, Lum, Macrod1, Magix, Mamdc2, Man2b1, Maob, Gckr, Marchf8, Marf1, Mbl2, Mcc, Mccc1, Mcee,
Mettl17, Mgst3, Mib2, Mid1ip1, Mipep, Mlycd, Mme, Mmp15, Mpc2, Mpdz, Mrnip, Mrpl50, Msmp, Mycl, Naalad2, Nadk, Nadk2, Ncald, Nectin3, Nfib, Ngef, Ngfr, Nhsl3, Nipsnap1, Nit2,
Notum, Npas3, Cnp, Nqo2, Nrn1, Nrxn1, Ntn3, Ntn4, Nxpe2, Ocln, Olfml1, Otc, Pah, Pamr1, Pank1, Paox, Papss2, Pax5, Pcbd1, Pcca, Pcyox1, Pcyt2, Pdgfd, Pdk1, Pex6,
Pgm2l1, Pgrmc1, Pigr, Pink1, Pipox, Pklr, Pltp, Plxdc1, Polg, Pon1, Ppp1r37, Prelp, Prkd3, Prkra, Prlr, Proc, Prodh, Prodh2, Ptgr3, Pth1r, Ptms, Pxmp2, Pygl, Rab40b, Rab5b,
Rbpms2, Rdx, Reln, Retreg2, Retreg3, Rgn, Rida, Rnf128, Rnf152, Rnpepl1, Robo2, Rph3al, Sardh, Sc5d, Scrn3, Sdha, Sephs2, Septin4, Septin6, Serpina6, Serpind1, Serpinf1, Sesn3, Sgms2, Sgpp2,
Shf, Shmt2, Slc16a11, Slc16a2, Slc16a7, Slc17a4, Slc1a2, Slc22a7, Slc27a5, Slc29a1, Slc31a1, Slc38a3, Slc39a8, Slc46a1, Slc66a2, Slc9a9, Snta1, Sord, Spata22, Spata2l, Spata6l, Srd5a2, St6galnac2, Stard4, Suclg2,
Sucnr1, Suds3, Sun3, Suox, Syt3, Taok3, Tars3, Tbc1d31, Tcea3, Me1, Tcf21, Tecr, Tgfbi, Thrsp, Tial1, Tiam2, Timp2, Tk1, Tlcd1, Tle2, Tm7sf2, Tmbim6, Tmeff1, Tmem131l, Tmem26,
Tmem8b, Tmprss6, Tnfrsf19, Tom1l2, Tppp, Tprkb, Txndc16, Ube2h, Ugt3a1, Umps, Upp2, Uqcc6, Uroc1, Vps9d1, Vsig4, Wdtc1, Wee1, Zcwpw1, Zfp706, Zfyve21

Down-regulated or lower (1476):
Aak1, Abca1, Abca7, Abcd4, Abce1, Abcf1, Abcf2, Abcf3, Abr, Acbd3, Acer2, Acer3, Ackr3, Acod1, Acox2, Acp3, Actb, Acvr1b, Adam9, Adamts4, Adamts1, Adh7, Adm, Adm2, Adora1,
Adora2b, Adrb2, Aen, Afdn, Afg2a, Agap1, Agfg1, Aifm2, Akap12, Akirin1, Aldh3a1, Aldh3b1, Aldoa, Alg12, Alg2, Alkbh6, Alpk1, Alpl, Ambp, Anapc10, Anapc16, Angptl4, Ankib1, Ankrd2, Ankrd39,
Ano10, Anp32e, Aoah, Ap2a1, Ap3s1, Apaf1, Apcs, Apex2, Apoa4, APOBEC3H, Apold1, Appl1, Arcn1, Arel1, Arf4, Arf6, Arfgap1, Arfgap3, Arfip1, Arfip2, Arg2, Arhgap1, Arhgdia, Arhgef5, Arid3a,
Arih2, Arl15, Arl16, Arl2bp, Arl4a, Arl6, Armc12, Armc5, Armcx4, Arsg, Asb4, Asb5, Asb6, Asns, Asprv1, Tat, Atf4, Atf6b, Atg12, Atg13, Atg16l2, Atg4a, Atg9b, Atosb, Atox1,
Atp11a, Atp2a2, Atp6ap2, Atp6v0a1, Atp6v0c, Atp6v1g1, B3galt1, B4galt1, Baat, Bag3, Bag5, Barx2, Baz1a, Bbln, Bbs12, Bbs4, Bbx, Bcap29, Bckdk, Bcl2l1, Bcl3, Bcl6b, Bcl7b, Bco1, Becn1,
Bet1l, Bhlha15, Bin3, Bloc1s3, Blzf1, Bmal1, Bmi1, Bmper, Bop1, Borcs7, Bpgm, Brix1, Brms1, Brpf1, Bst1, Bub3, Bysl, C2cd5, C5ar1, Ca13, Ca4, Cad, Cadm4, Calb2, Calcr,
Calr, Calu, Camk2d, Camk2n2, Camta2, Cant1, Capg, Capza1, Capza2, Cpb2, Caskin2, Casz1, Cblb, Cc2d1a, Cc2d1b, Ccar1, Ccdc120, Ccdc122, Ccdc125, Ccdc134, Ccdc14, Ccdc149, Ccdc43, Ccdc66, Ccdc86,
Ccdc97, Ccdc9b, Ccl2, Ccl5, Ccng1, Ccp110, Ccr1, Cd28, Cd2ap, Cd2bp2, Cd300lf, Cd33, Cd38, Cd63, Cd93, Cda, Cdc42se2, Cdh3, Cdipt, Cdk2ap1, Cdk2ap2, Cdk9, Cdkn1a, Ceacam16, Cebpd,
Celsr3, Cenpt, Cep170, Cep76, Cep97, Cerkl, Cfap157, Cfap210, Cfap69, Cfb, Cfl1, Ch25h, Chd7, Chd9, Chi3l1, Chmp4b, Chpf, Chpf2, Chrna9, Cib4, Cidec, Cirbp, Cks1b, Clba1, Clcf1,
Clcn1, Clcn5, Cldn14, Cldn2, Clec4d, Clec4e, Clec5a, Clip2, Clptm1l, Cltb, Clvs2, Cnbd2, Cnot9, Cntnap1, Cog3, Cog8, Col4a1, Col4a2, Commd9, Copg1, Coq8b, Cox15, Cox18, Cpne8, Cpsf2,
Creb3l1, Creb3l2, Creld2, Crispld2, Crlf2, Crnkl1, Crtam, Crtc2, Crybb3, Csgalnact2, Csnk1a1, Cstb, Ctbs, Ctdp1, Ctps1, Ctsl, Cttn, Cul7, Cul9, Cxcl14, Cxcl9, Cxcr2, Cyb561, Dapk3, Dbn1,
Dbndd2, Dcaf13, Dcaf15, Dcaf5, Dcakd, Dcp1b, Ddit3, Ddit4, Ddx1, Ddx18, Ddx21, Ddx24, Ddx28, Ddx39a, Ddx39b, Ddx49, Ddx50, Ddx56, Dennd10, Desi2, Dhx38, Dlgap2, Dmxl2, Dnah2, Dnaja2,
Dnaja4, Dnajb11, Dnajb5, Dnajb9, Dnajc10, Dnajc12, Dnajc16, Dnajc18, Dnajc21, Dnajc3, Dnhd1, Dok3, Donson, Dot1l, Dpagt1, Dpep2, Dpep3, Dph3, Dph5, Dpp9, Dpy19l1, Dram1, Dstn, Dus2, Dusp2,
Dusp8, Dxo, Dync1li1, DYNLT2, E2f4, Eaf1, Ebi3, Ebna1bp2, Edem3, Edn1, Ednra, Efcab5, Efna3, Eftud2, Ehd1, Lbp, Eif1ad, Eif2ak3, Eif2b1, Eif2b2, Eif2b3, Eif4a1, Eif4e, Eif4enif1, Eif4g3,
Eif6, Ell, Elmo1, Elovl7, Elp3, Elp5, Eme2, Emilin3, Enc1, Enkur, Enpp4, Entpd7, Eogt, Epb41, Eppk1, Ercc3, Erh, Ero1a, Erp27, Etfbkmt, Etv4, Eva1c, Ewsr1, Exoc5, Exosc1,
Exosc2, Eya3, Ezr, F11r, F2rl3, Faap20, Fabp4, Fam107a, Fam131c, Fam133b, Fam135a, Fam187b, Fam199x, Fam204a, Fam222a, Fam98a, Farsa, Fastk, Fat1, Fbp1, Fbxl19, Fbxo2, Fbxo31, Fbxo44, Fbxw11,
Fbxw5, Fcamr, Fcf1, Fem1a, Fez2, Ffar4, Fga, Fgb, Fgg, Fgl1, Fgr, Fhip2b, Fibp, Ficd, Fkbp1a, Fkbp5, Fkrp, Flad1, Flot1, Flot2, Flywch1, Fmnl1, Fmnl2, Fndc3b, Fosl1,
Fosl2, Foxk2, Foxl1, Foxp4, Foxred1, Fpr2, Fry, Frzb, Fsd1, Ftsj3, Fxyd5, Fyb2, Gadd45g, Gan, Gar1, Garem1, Gars1, Gas2l1, Gas6, Gata2, Gata6, Gatad2a, Gba1, Gdap1l1, Gde1,
Gemin6, Get4, Gfpt1, Gfpt2, Gin1, Ginm1, Git1, Gja1, Gja4, Gjb2, Gjc3, Gla, Glyatl3, Glyr1, Gmppa, Gmppb, Gnat1, Gnb1, Gnl2, Gnpda2, Golga4, Golga5, Golph3l, Golt1b, Gorab,
Gorasp2, Gosr2, Got1l1, Gpatch2l, Gpatch3, Gpatch4, Gpkow, Gpn2, Gpnmb, Gpr107, Gpr31, Gpr35, Gpr39, Gpr55, Gprc5a, Gprc5b, Gpt2, Gpx3, Grb10, Grhpr, Grid2, Grina, Gripap1, Grn, Grwd1,
Gskip, Gstcd, Gtf2a2, Gtf2e1, Gtf2e2, Gtf2f1, Gtf3c6, Gsr, H13, H6pd, Hacd3, Hapln4, Hars1, Heatr1, Heatr3, Hdc, Heg1, Helb, Hesx1, Hexim1, Hgh1, Hif1a, Hilpda, Hira, Hmces,
Hmcn2, Hmox1, Hnf1b, Hnf4a, Hnrnpa1, Hnrnpl, Hp, Hprt1, Hpx, Hsp90aa1, Hsp90b1, Hspa13, Hspa5, Hspb8, Hspb9, Hspbap1, Htr2a, Hunk, Hyou1, Dap, Ibtk, Icam1, Ier3, Ier5, Ifrd1,
Ift57, Ift74, Igsf9, Ik, Ikbke, Il10, Il18rap, Il1r1, Il1r2, Il20rb, Il22ra1, Il36g, Il4ra, Imp4, Inafm2, Inhbb, Insc, Insig2, Ints5, Ippk, Iqck, Irak3, Irf7, Isyna1, Itga2,
Itga5, Itga7, Itgam, Itih3, Itih4, Itpa, Itprip, Itsn1, Jade2, Jak3, Jmjd7, Katnb1, Kcnj8, Kcnt2, Kctd13, Kctd15, Kctd17, Kctd18, Kctd5, Kdelr2, Kdf1, Kdm4a, Kif3b, Kif5b, Kif9,
Klf3, Klhdc10, Klhl18, Klhl2, Klhl29, Klk9, Kras, Kri1, Krt18, Ktn1, L3mbtl3, Lama5, Lancl3, Lcat, Lcn2, Ldha, Leprotl1, Lgals3bp, Lgmn, Lig4, Limk2, Lins1, Litaf, Lman1l, Lmna,
Lmo4, Lnx2, Lox, Lpar1, Lpin3, Lrfn3, Lrg1, Lrp12, Lrrc20, Lrrc41, Lrrc47, Lrrc58, Lrrc59, Lrrc70, Lrrfip1, Lsg1, Lsm12, Ltb4r1, Ltbr, Ltf, Ltv1, Lurap1l, Luzp1, Lyset, Lysmd3,
Lyve1, Mad2l2, Maea, Mak16, Mamstr, Man2a1, Manf, Map1lc3b, Map2k4, Map3k14, Map3k6, Map3k8, Map4k4, Map7, Map7d1, Mapk13, Mapk7, Mapre1, Marchf9, Mark2, Mark4, Marveld3, Mat1a, Mat2a, Mb21d2,
Pcm1, Mbd1, Mcemp1, Mctp2, Mcts2, Mdfi, Mdm2, Med15, Med19, Med24, Med8, Mefv, Megf8, Mettl1, Mettl9, Mgarp, Mgat5, Mier2, Miga1, Miox, Mllt1, Mlxipl, Mmadhc, Mmp14, Mmp25, Mmp28,
Mmp8, Mmp9, Morc4, Morf4l2, Mosmo, Mpg, Mphosph10, Mphosph6, Mpi, Mrap, Mre11a, Mroh1, Mrps18b, Mrtfa, Ms4a4a, Msantd4, Msantd7, Msrb3, Mta3, Mtdh, Mthfd1l, Mthfd2, Mthfr, Mtnr1b, Muc1,
Mvp, Mxd3, Mybbp1a, Mybl1, Myd88, Mydgf, Myef2, Myo15b, Myo16, Myo7b, Myo9b, Mypop, N4bp1, Naa40, Nacc1, Nap1l1, Napsa, Nars1, Nat10, Ncdn, Nceh1, Nck1, Ncoa5, Ncstn, Nde1,
Necap2, Nek6, Nek7, Nek9, Nelfa, Nemf, Neu3, Nfatc2ip, Nfia, Nfkbia, Nfkbib, Nfkbie, Nfkbiz, Nfxl1, Ngdn, Nid1, Nip7, Nipa2, Nkiras1, Nkx3-1, Nle1, Nlrp12, Nme6, Nme7, Nmt1,
Nnmt, Noazfp, Nob1, Noc3l, Noct, Nol11, Nol12, Nol3, Nol6, Nolc1, Nom1, Nop14, Nop56, Nop58, Nos1ap, Nos3, Nosip, Nostrin, Nphp1, Npnt, Nprl3, Npy, Nras, Nrbp2, Nrg4,
Nrip3, Nsf, Nsrp1, Nsun3, Nt5c2, Ntmt1, Nubp1, Nubp2, Nucks1, Nucleolin, Nudt18, Nudt5, Nup42, Nup98, Nus1, Ocstamp, Ofd1, Olfm4, Olr1, Oplah, Opn3, Or10j5, Orm1, Osbp, Osbpl10,
Osgin2, Osmr, Otub1, P3h1, Pa2g4, Pabir1, Paf1, Pak2, Pak4, Pakap, Palld, Parp3, Pars2, Pawr, Pbdc1, Pbx3, Pbxip1, Pcbp3, Pcgf2, Pcsk1, Pcsk5, Pdcd11, Pde10a, Pde12, Pde4d,
Pdia3, Pdia4, Pdk3, Pdk4, Pdlim7, Pdss1, Pdzrn3, Peds1, Pelo, Pes1, Pfkfb2, Pgam5, Pigf, Pglyrp1, Pgm1, Pgm3, Pgs1, Phf20l1, Phf21b, Phf5a, Phf6, Phka1, Phkg2, Phlda3, Picalm,
Pick1, Pidd1, Pigs, Pik3c2a, Pik3ip1, Pik3r3, Pinx1, Pitpna, Pitpnm1, Piwil2, Pja2, Pkm, Pla2g12a, Pla2g7, Plaa, Plat, Plaur, Plcl1, Pld1, Plec, Plekha1, Plekha7, Plekhg4, Plekhm2, Plin2,
Plin4, Plk3, Plpp5, Plrg1, Pmm2, Pnkp, Pno1, Pole3, Pole4, Polr1e, Polr3d, POM121C, Pou6f1, Ppa1, Ppard, Ppip5k1, Ppm1g, Ppp1r12c, Ppp1r14b, Ppp1r18, Ppp1r21, Ppp2r1a, Ppp2r5b, Ppp2r5c, Ppp3r1,
Pprc1, Pqbp1, Prcp, Prdm4, Preb, Prelid2, Prelid3a, Prelid3b, Prg4, Prkaa1, Prkcsh, Prmt1, Prmt5, Prmt6, Procr, Prok2, Pros1, Prpf31, Prpf38a, Prpf40a, Prr5, Prrg4, Cap1, Psat1, Psen1,
Psmb3, Psmb5, Psmc4, Psmc5, Psmd13, Psmd4, Psmd8, Psme3, Psme3ip1, Psmf1, Pspc1, Pstpip1, Ptbp1, Ptk2, Ptpn1, Ptpn11, Ptpn21, Ptprn2, Ptrh1, Ptx3, Pwp2, Pxk, Pym1, Qpctl, Qrich1,
Qrsl1, Qsox1, Qsox2, Qtrt1, R3hcc1l, Rab11fip4, Rab18, Rab1a, Rab31, Rab34, Rab35, Rab4b, Rab7, Rabepk, Rabl3, Rad17, Rad18, Rad23b, Rap1gap2, Raph1, Rars1, Rasd1, Rasip1, Rasl10b, Rassf1,
Raver1, Rbm3, Rbm42, Rbpms, Rcan2, Rcc1l, Rce1, Rdh13, Relb, Relt, Rfxank, Rgcc, Rhbdd1, Rhbdd2, Rhbdf1, Rhbdf2, Rhno1, Rhoc, Rhoj, Rhoq, Ric8a, Rilpl1, Rims2, Rint1, Riok1,
Riok3, Ripk4, Rlf, Rlim, Rmnd5b, Rnase12, Rnf10, Rnf121, Rnf144a, Rnf149, Rnf185, Rnf20, Rnf25, Rnps1, Rom1, Ror1, Rp9, Rpap3, Rpf2, Rpl7l1, Rpn1, Rps6ka4, Rps6kb1, Rps6kl1, Rpusd3,
Rraga, Rras, Rrp12, Rrp1b, Rrs1, Rtca, Rtn4rl2, Rundc3a, Runx1, Rusc1, Rusc2, S100a11, S100a8, S100a9, Saa4, Sack1a, Sack1c, Sap30bp, Sart3, Sbf1, Sbno2, Scamp5, Scara5, Scfd1, Scn8a,
Scrg1, Scyl2, Sdad1, Sdc1, Sdcbp2, Sde2, Sdf2l1, Sdsl, Sebox, Sec11a, Sec13, Sec22b, Sec23b, Sec23ip, Sec24d, Sec61a1, Sec63, Secisbp2, Sele, Selenos, Sell, Selp, Sema3a, Sema4c, Sema6b,
Sema7a, Senp6, Septin11, Serinc1, Serinc3, Serp1, Serpina10, Serpine1, Serping1, Setx, Sez6l2, Sf3a3, Sf3b3, Sf3b4, Sfr1, Sft2d3, Sftpd, Sgsm3, Sh3pxd2b, Shb, Shc1, Shkbp1, Sirt6, Skap2, Skil,
Slamf9, Slc10a6, Slc11a2, Slc12a4, Slc13a5, Slc16a1, Slc16a3, Slc16a6, Dda1, Slc1a5, Slc25a12, Slc25a28, Slc25a51, Slc2a1, Slc2a6, Slc30a5, Slc30a7, Slc35a4, Slc35b1, Slc35b3, Slc35c1, Slc35e1, Slc35f6, Slc36a4, Slc37a1,
Slc39a10, Slc39a13, Slc39a14, Slc39a6, Slc39a7, Slc40a1, Slc41a1, Slc41a2, Slc41a3, Slc45a3, Slc52a2, Slc66a1, Slc6a8, Slc75a1, Slc7a1, Slc7a6, Slc9a6, Slco3a1, Slpi, Sltm, Slx4, Smarcad1, Smarcd1, Smg5, Snip1,
Snx10, Snx11, Snx12, Snx7, Socs3, Sod2, Spata24, Spata46, Spats2, Spcs2, Specc1, Sphk1, Spindoc, Spns1, Spon1, Sppl2a, Sppl3, Spred3, Spryd3, Spsb1, Spsb3, Srgn, Srp19, Srp68, Srprb,
Srsf3, Srxn1, Ssbp4, Ssr1, Ssr2, Ssr3, Ssx2ip, St7, St8sia3, Stam2, Stard6, Stat3, Stc1, Steap1, Steap4, Stimate, Sting1, Stra6, Strbp, Strn4, Stt3b, Stx18, Stx6, Stxbp2, Suco,
Sufu, Sugp1, Sumf2, Sumo3, Supt5, Surf4, Susd1, Susd6, Sybu, Syn2, Syncrip, Synj1, Synpo, Syt11, Syt12, Sytl3, Syvn1, Tab2, Tacc2, Tada2b, Taf1c, Taf2, Tagln2, Tanc2, Tank,
Taok2, Tapt1, Tatdn2, Tax1bp3, Tbc1d24, Tbc1d25, Tbcb, Tbcd, Tbk1, Tbl1xr1, Tbl2, Tbl3, Tbrg4, Tceal5, Tcerg1, Tcf12, Tcof1, Tctn3, Tdg, Tecpr2, Tenm1, Polk, Tex38, Tfg, Tfrc,
Tgm2, Thbd, Thoc5, Thpo, Thumpd1, Tifa, Tigar, Timp1, Timp4, Tinagl1, Tipin, Tjp2, Tle3, Tlnrd1, Tm4sf4, Tma16, Tmc7, Tmed10, Tmed2, Tmed3, Tmed4, Tmed5, Tmed7, Tmed9, Tmem120a,
Tmem125, Tmem138, Tmem154, Tmem161a, Tmem161b, Tmem167, Tmem181a, Tmem184c, Tmem198, Tmem209, Tmem212, Tmem214, Tmem248, Tmem263, Tmem39a, Tmem41a, Tmem43, Tmem62, Tmem71, Tmem82, Tmem87b, Tmigd1, Tmprss2, Tmx4, Tnfaip3,
Tnfrsf12a, Tnfrsf1a, Tnfrsf1b, Tnfrsf9, Tnfsf13b, Tnip1, Toe1, Tpcn2, Tpd52, Tpm1, Tpm3, Tpm4, Tprn, Traf1, Traf3, Trak2, Tram2, Trappc10, Trem1, Treml2, Trim27, Trim3, Trip6, Trmt2a, Trmt6,
Trmt61a, Trmu, Trpv2, Trub2, Tsen54, Tspo, Tspyl2, Tsr1, Tsr3, Tssc4, Ttbk2, Ttc1, Ttc12, Ttll11, Ttll8, Ttpal, Tuba1c, Tuba8, Tubb3, Tubb4b, Tubgcp2, Tubgcp5, Tut1, Twf1, Txlna,
Txndc11, U2af1, Uba2, Uba5, Ubap1, Ube2g2, Ube2j1, Ube2j2, Ubfd1, Ubl4a, Ubxn8, Uchl1, Ufd1, Ufl1, Ufm1, Unc45a, Ung, Upf2, Upp1, Urb2, Urgcp, Uri1, Uso1, Usp35, Usp39,
Usp43, Utp20, Utp4, Uvssa, Vamp5, Vasp, Vcan, Vma22, Vmp1, Vps26c, Vps37b, Vps37c, Vps53, Vta1, Vtn, Vxn, Wars1, Wasf2, Wdr25, Wdr43, Wdr46, Wdr70, Wdr74, Wdr90, Wfdc2,
Wfs1, Whr1, Wnt5a, Wsb1, Wsb2, Wtap, Wwp2, Xbp1, Xpnpep1, Xpo4, Xrra1, Xtbd1, Yipf5, Ykt6, Ypel4, Yrdc, Ythdc2, Zbtb21, Zbtb35, Zbtb37, Zc3h12a, Zc3h12d, Zc3h13, Zc3h7a, Zcchc9,
Zdhhc12, Zdhhc13, Zdhhc3, Zfand2a, Zfhx2, Zfp385a, Zfp410, Zfp512b, Zfp513, Zfp518b, Zfp593, Zfp653, Zfp687, Zfp746, Zmat2, Zmat3, Zmpste24, ZNF25, ZNF324, ZNF777, Znrd2, Znrf1, Zswim1, Zswim4, Zwint
